Organism: Rattus norvegicus
Source: Enrichr library DrugMatrix
Set type: genes differentially expressed in rat or human cells and tissues after a compound
Resource: https://ntp.niehs.nih.gov/drugmatrix/

Up-regulated or higher (297):
A2m, Aadac, Abat, Abcb11, Abcb6, Abcc3, Acaa1b, Acaa2, Acad8, Acadl, Acadm, Acadvl, Acat1, Acox1, Acsl4, Acsm2, Acss2, Adh1c, Adh4, Adora3, Afg3l2, Agxt2, Aifm1, Akr1d1, Akr7a3,
Alb, Alcam, Aldh3a2, Aldh6a1, Aox1, Apoa1, Apoa2, Apoa5, Apoe, Arhgap8, Arl1, As3mt, Tat, Atp1b1, Atp5f1a, Atp5f1c, Bkgd, Btf3, Btg2, C4bpa, C5h1orf50, C9, Cavin3, Ccs, Cd14,
Cdkn1a, Cept1, Ces1e, Cfap20, Chmp5, Cldn3, Clpx, Clu, Cmbl, Cmpk1, Cnn3, Cnot10, Copb2, Cops4, Cox18, Cox7b, Cp, Cpn1, Cpq, Crat, Crot, Cth, Ctsl, Cxcl1, Cyb5a,
Cyp17a1, Cyp2c6, Cyp3a18, Cyp51, Cyp7a1, Dapk1, Decr1, Dhrs1, Dhtkd1, Uox, Dpp4, Dpys, Dram2, Dus1l, Dusp2, Echdc2, Ehhadh, Eif3g, Eif3h, Eif5, Emc3, Enc1, Enpp3, Ephx1, Fads1,
Fads2, Fahd2a, Fgf9, Fmo5, Ftcd, Gars1, Gbe1, Gc, Gck, Gclm, Gda, Gdf15, Ghdc, Gldc, Glod5, Gls2, Glul, Glyatl2, Gpx2, Gsr, Gsta2, Gstm1, Gsta3, Gstp1, Gstt1, Gstt3,
Hadh, Hadhb, Herpud1, Hmga2, Hmgcs1, Hnrnpm, Hprt1, Hrg, HSD3B, Idi1, Ifrd1, Il6r, Inhbe, Insig2, Irak1, Isyna1, Ivd, Ivns1abp, Kat2b, Kcna2, Klf6, Klf9, Klkb1, Kmo, Ldhal1,
Ldhd, Lgals8, LOC120101643, Lrp11, Lrpprc, Lyplal1, Map4k3, Mat1a, Mbl1, Memo1, Mfsd2a, Mgat1, Mogs, Mrpl15, Mrpl16, Mrps31, Mrps5, Msmo1, Mtss1, Ncl-ps1, Nfib, Nipsnap1, Nlgn2, Nme1, Nnt,
Npm1, Nptxr, Nqo1, Nudt4, Nupr1, Orm1, Os9, Osbpl9, Osgin1, P4hb, Pabir1, Pah, Parp16, Pcca, Pck1, Pecr, Pgcka1, Pgrmc1, Pigr, Pitpnb, Pld2, Plpp3, Pmpca, Pnpla2, Polg2,
Ppcs, Ppm1b, Prelid1, Prodh2, Psmc4, Psmd2, Psme1, Ptgr1, Ptpn21, Pts, Pxmp4, Rack1, Rasl10b, Rbbp7, Rdh16, Retreg1, Retsat, RGD1561181, RGD1564906, Rnase4, Rnaset2, Rnf128, Rnf139, Rpl10, Rpl10a,
Rpl12, Rpl21, Rpl23, Rpl29, Rpl32, Rpl39, Rps11, Rps17, Rps19, Rps3a, Rps5, Rps6, Rps8, Rpsa, Rufy3, Sar1b, Sc5d, Scp2, Sctr, Sds, Sec23b, Selenop, Serp1, Serpina10, Serpina3n,
Serpina7, Serpini2, Shmt2, Slc10a1, Slc25a25, Slc27a2, Slc38a2, Slc38a4, Slc40a1, Slpi, Sorbs1, Spcs3, Srsf11, Stat3, Stt3b, Taldo1, Tcea3, Tfrc, Tgoln2, Tle5, Tm4sf4, Tmed2, Tmed7, Tmed9, Tmem14c,
Tmem205, Tmem97, Tor1aip1, Tprg1l, Trap1, Tsku, Txn1, Txnip, Ube2g2, Ubl3, Ugdh, Ugp2, UGT1A6, Ugt2b15, Vdac3, Vmp1, Vtn, Wbp1l, Zeb1, Zfp354a, Zfp36

Down-regulated or lower (303):
Sub1, Psmb3, Oaf, Dgat2, Azgp1, F10, Rps15, Dynll1, Echs1, Apoc1, Cyp4f6, Trir, Tmem256, Khk, Tram1, Psmc2, Gnb1, Amacr, Eif4a1, Clcn1, Fabp7, Gjb1, Tmem53, Tmbim6, Plrg1,
Inmt, Ran, Rdh7, Dcxr, Gamt, Pdia5, Atp5mc2, Cyp2c22, Gnmt, Slc25a30, Arap1, Pdia3, Ppp1r3c, Lcat, Psma1, Zfp598, Hsd17b6, Prkd3, Npc2, Zfp36l1, Tyrobp, Ssna1, Tspan12, R3hdm2, Psmc1,
Pdia4, Dmac1, Atp5mc1, Nfe2l2, Plac8, Igfbp3, Cideb, Spp2, Rpl35a, Phb2, Mpnd, Snrnp25, Lypla2, Snx3, Atp6ap2, Bri3, Hspa5, Hspb8, Hsd17b2, Lipc, Abhd14b, Crym, Rbp1, Tm9sf2, Cyp1a2,
Gnpnat1, Gk, Tpt1, Sparc, RGD1565889, C1qa, Ctdsp1, Ccl6, Fmo1, Use1, Mgmt, Prdx4, Asgr1, Tnfrsf9, Atp5pb, Macroh2a1, Ttn, Ubl4a, Cox5a, Swi5, Haao, Xpo7, Lhpp, Cdip1, Clp1,
Hspa8, Atp5mc3, Serpina3m, Smim14, Uqcc2, Fcna, Sdf4, Slc66a2, Aif1, Bzw1, Stard10, Hspe1, LOC685548, Polr2i, Ndufa3, Crem, Cdc42, Stat2, Myh9, Cycs, Copa, Mpc1, Cyp3a23-3a1, Cxcl12, Pttg1ip,
Baat, Col4a1, Serpina3c, Msrb1, Cela1, Helz2, Ube2l6, Clec4f, Vps29, Nme3, Nme2, Mat2b, Fgb, Cib1, Cstb, Serpind1, Rarres2, G6pc1, Fbp1, Akap4, Cops9, Camk1, Hp, Atp6v0b, Prph,
Icam1, Phlda3, C18h18orf32, Itih3, Fetub, Sf3b2, Isca2, Nr1h4, Hmgn1, Slc25a10, Pbld1, Atp5f1d, Pgls, Nit1, Ndufb11, Sult2a1, Papss2, Cyp2a2, Cfl1, Psma6, Urah, Lamtor2, Acox2, Enpep, Pfdn1,
Ca3, Plg, Acsl1, Csrp1, Mpp1, Ppa1, C4bpb, Slc38a3, Nrep, Fabp1, Lrpap1, S100a16, Ndufb8, Ndufb10, Proc, Fcgrt, Cdh17, Adipor2, Slc22a18, Ldha, Hsd17b10, C1qc, Eef1b2, Cdo1, Smpd1,
Ethe1, Cisd1, Mgat3, Ang, Ces1c, Plbd2, Lamtor1, Abcc6, Plaat3, Sult1e1, Polr2g, Acly, Arf5, Rnf10, Hal, Map2k5, Upb1, Cyp2c11, Gdi2, Jade1, Mtarc1, Cyp2e1, Rcl1, Fasn, Ndufs7,
Hacd2, Uxt, Lsr, Atp5po, Marchf6, Lamp2, Hacl1, Usp3, Rida, Pth2r, Ubqln1, Mrpl18, Ibsp, Sumo3, Exosc4, Pemt, Timm10, Ncln, Tagln2, C3, Tubb4b, Trappc1, Rhot1, Tsc22d1, Alas2,
Stac3, Cd74, Popdc2, Sigmar1, Egln1, Amfr, Pcsk7, Btbd1, Cdc50a, G0s2, Wbp2, Dek, Pfdn5, Ndufa5, Stradb, Ndufb7, Nedd8, Selenow, Mpst, Prdx2, Ephx2, Lrp1, Rnls, LOC100910973, Kynu,
C1qb, Psmg1, Pnp, Grhpr, Hexa, Creld2, Sert1, Mrps24, Sdhb, Col18a1, Pon1, Tbca, Xylb, RGD1565157, Micos10, Kdelr1, Slc19a2, Esd, Akr1c14, Masp2, Manf, Cfi, Cul3, Kmt2b, Yipf1,
Hao2, Dnase1l3, Ctss

Gene set: Carbimazole-400 mg/kg in Water-Rat-Liver-3d
